Organism: Homo sapiens
Source: Enrichr library LINCS L1000 Chem Pert
Set type: genes differentially expressed after treatment with a drug or compound
Resource: https://clue.io/

Up-regulated or higher (188):
HSPG2, DNMT3L, DNASE1L2, RPA2, APOOL, MBNL1, DPT, NOP14-AS1, EGF, CNTN1, NPBWR2, CAP1, CCL25, GTSE1, TRIM13, HSD17B11, JUN, TMEM50A, ALDOB, ATXN2L, FCN3, PLS1, PKP3, AKR1C2, HDAC1,
HLF, UTP25, ANKRD12, TMEM39B, EZH1, BCKDK, SMC1A, ARHGEF3, INF2, DSG1, DPM2, BCLAF1, ERAP1, PMP22, CDKN3, HCRTR2, IL17RC, ABI2, PTK2B, PAX4, FEN1, ACLY, CPED1, ZNF813, NEUROG3,
HAX1, FOXE1, CCR9, DSE, PLCE1, STX1A, ZNF816, EI24, ETV2, ARIH1, CLN3, FOXRED2, GDI2, CORT, PPARG, EP300, IRS4, MARS1, CZIB, CEP76, DYRK2, CAT, BICD2, FERRY3, GART,
DNAJB4, CNPPD1, FGFR2, EPOR, EHD1, ITGB5, COL8A2, CDC14A, PRKAG2, TRIM2, PMM2, C11ORF48, ALDH1L1, CDH3, ASF1B, CHRNA9, SLC19A4P, ASPN, EPN2, ALDH7A1, APEH, EIF1AX, SDHAF3, PTPRF, CCKAR,
GAPDH, TNFRSF11B, IL22RA1, SND1-IT1, CFH, CPD, VWA7, TCERG1, H4C1, CRBN, CDK13, COCH, DCAF10, APOE, FAM149B1, ATP6AP2, GOSR1, MAIP1, FSCN1, TPM1, ASRGL1, CDC40, CPA4, CFAP68, IGF1R,
COTL1, GALR2, ITGB6, CTRB2, CDHR1, ACP1, MPIG6B, NPRL3, CREB1, ERLIN1, CGGBP1, CCDC106, AVIL, GNAT1, MNAT1, ACP2, ADCYAP1, DGCR6L, LIMCH1, C5, COLGALT2, CD81, RRP8, EDEM3, CCDC144A,
CAPG, ALG12, PCDH7, ACD, ANP32A, BNC2, MVB12B, ACAP1, CCNI, TAPBPL, ADH5, ATP11B, FBXL12, DDX31, EMX1, PROS1, DNAH9, ENTPD4, CAV2, TBC1D1, NRXN2, CAD, ALOX15, QPCTL, GRID2,
POLD4, CLDND1, ATXN10, BRD3OS, GTPBP8, CBLL1, SSBP2, KIF15, C2CD5, ASB6, UNC93B1, GRSF1, ACOX1

Down-regulated or lower (224):
ADAM5, ATRX, CNTLN, PPP1R13B, AMD1, ZNF862, KIFBP, FXYD3, ALAD, BTN3A1, WASF3, PSMD10, ACRV1, HPCAL4, NTRK2, COA1, ALOX12B, ELAVL4, CDKL5, RPL39L, ANO10, EED, CALU, ADAMTS7, CDH18,
DUSP3, ADGRE3, NR1H2, GUCA2B, GNB3, NRAS, ARHGAP26, ADCY1, GUCY1A2, TIMM17B, LAGE3, ATP5PB, CCDC92, DAXX, ABHD2, GFI1B, ZC2HC1C, H2AC6, OXCT1, GABPA, C7, MYL9, GABRA5, CDC42EP3, CD6,
ZNF91, TFDP1, GK, CDC123, STX4, GARNL3, ASB1, B4GALT7, GPM6A, ELMO1, KIF14, FCAR, RPN1, LSR, GPX7, DBN1, CDK10, PRUNE1, NENF, ANKRD2, ARL1, POLG2, ATP6V1D, ATP8B4, COX6A1,
AHCYL2, DOT1L, ARHGDIB, ADCY3, ATP2B4, FUT2, CNOT4, DNAJC1, PLCB3, TOR1A, CCNK, ITGB5, APOA1, CRYBB1, DYNC1H1, FGFR2, CCDC33, PSME2, CNPY2, GAS7, CHST3, PIP4K2B, DNAAF1, EIF4EBP1, ATP5MJ,
ATRN, DDOST, PTPRC, TXNL4B, ASGR1, BCL7A, ATP6V0A1, ARSB, ADK, GPR107, PTK2, CASK, ACTR3, SACK1E, DCAKD, NUP133, CCL22, CACNG1, ARMCX5, DLX4, AURKA, STAT5B, GPLD1, FUBP1, ADGRA2,
CDC14A, CCL18, TUBB6, AEBP1, SATB1, FRAT2, ALPL, GABRG2, CHRNA4, PAFAH1B3, H2AC8, CDH2, COX5B, CACNG2, CHD9, HPCA, ARHGEF40, ADRB2, RAB31, PRKCD, H2AC4, TRAM2, LDAH, BACH1, FRAT1,
BBS7, ACTB, COL5A1, CETP, FBXW4P1, IKBKE, AP4S1, ASNS, CD86, H2AZ2, CLDN11, CENPA, CES3, APP, CDK16, GNAS, CRK, LAX1, KIR2DS5, CD84, ARMC8, CD47, APPBP2, CDC16, GPATCH3,
DEGS1, ALOX12, CYP2C9, ANXA3, ANKHD1, GTF2A1, ASXL1, FERMT2, CLTC, COPB2, AGGF1, GRK3, ELOVL5, AQP9, IL1R1, ADAMTS2, ASTN1, CLEC5A, C14orf93, LRRC41, TGFBR2, CTTN, AMH, DGCR5, CD80,
BABAM2, ADCY2, CADM4, CRISP3, ALOX5, ARAP3, ANKLE2, HROB, MACF1, SLC37A4, ANKRD27, DDX17, FGF18, COL4A6, FOLH1, APOBEC3C, RAB27A, CACNA1I, APAF1, BCL6, ACTR5, CASP7, HMGCS1, HAL

Set: CPC006 HT29 24H-BRD-K64642496-40.0
